Organism: Homo sapiens
Source: Harmonizome dataset LINCS L1000 CMAP Signatures of Differentially Expressed Genes for Small Molecules
Set type: small molecule perturbation
Association: gene-small molecule associations by differential expression of gene following small molecule perturbation
Measurement: gene expression by L1000 assay

Increased expression (112):
- 1060P11.3
- ADM (adrenomedullin)
- ADORA2B (adenosine A2b receptor)
- AKAP12 (A-kinase anchoring protein 12)
- ALDH1A3 (aldehyde dehydrogenase 1 family member A3)
- AREG (amphiregulin)
- ARHGEF2 (Rho/Rac guanine nucleotide exchange factor 2)
- ATF3 (activating transcription factor 3)
- ATP2A2 (ATPase sarcoplasmic/endoplasmic reticulum Ca2+ transporting 2)
- AZGP1 (alpha-2-glycoprotein 1, zinc-binding)
- BCL6 (BCL6 transcription repressor)
- BHLHE40 (basic helix-loop-helix family member e40)
- CA12 (carbonic anhydrase 12)
- CAP1 (cyclase associated actin cytoskeleton regulatory protein 1)
- CCN1 (cellular communication network factor 1)
- CD55 (CD55 molecule (Cromer blood group))
- CDK17 (cyclin dependent kinase 17)
- CDKN1C (cyclin dependent kinase inhibitor 1C)
- CEACAM5 (CEA cell adhesion molecule 5)
- CEBPG (CCAAT enhancer binding protein gamma)
- CHIC2 (cysteine rich hydrophobic domain 2)
- CLDN4 (claudin 4)
- CLTB (clathrin light chain B)
- COL9A3 (collagen type IX alpha 3 chain)
- CORO1C (coronin 1C)
- CSRP1 (cysteine and glycine rich protein 1)
- DDIT3 (DNA damage inducible transcript 3)
- DDIT4 (DNA damage inducible transcript 4)
- DUSP5 (dual specificity phosphatase 5)
- DUSP6 (dual specificity phosphatase 6)
- EFEMP1 (EGF-like fibulin extracellular matrix protein 1)
- EGR1 (early growth response 1)
- EGR2 (early growth response 2)
- EGR3 (early growth response 3)
- EIF5A (eukaryotic translation initiation factor 5A)
- EMP1 (epithelial membrane protein 1)
- EPHA2 (EPH receptor A2)
- ETS2 (ETS proto-oncogene 2, transcription factor)
- F2RL1 (F2R like trypsin receptor 1)
- FHL2 (four and a half LIM domains 2)
- FOSB (FosB proto-oncogene, AP-1 transcription factor subunit)
- FOSL1 (FOS like 1, AP-1 transcription factor subunit)
- FSD1 (fibronectin type III and SPRY domain containing 1)
- GABPB1 (GA binding protein transcription factor subunit beta 1)
- GEM (GTP binding protein overexpressed in skeletal muscle)
- GSE1 (Gse1 coiled-coil protein)
- H1-0 (H1.0 linker histone)
- HBEGF (heparin binding EGF like growth factor)
- HNRNPL (heterogeneous nuclear ribonucleoprotein L)
- ICAM1 (intercellular adhesion molecule 1)
- IER2 (immediate early response 2)
- IER3 (immediate early response 3)
- ITGA5 (integrin subunit alpha 5)
- JUNB (JunB proto-oncogene, AP-1 transcription factor subunit)
- KLF2 (KLF transcription factor 2)
- KLF4 (KLF transcription factor 4)
- KLF6 (KLF transcription factor 6)
- LIF (LIF interleukin 6 family cytokine)
- MAFF (MAF bZIP transcription factor F)
- MAP1B (microtubule associated protein 1B)
- MBNL2 (muscleblind like splicing regulator 2)
- MCL1 (MCL1 apoptosis regulator, BCL2 family member)
- MT1E (metallothionein 1E)
- MT1F (metallothionein 1F)
- MT1G (metallothionein 1G)
- MT1H (metallothionein 1H)
- MT1HL1 (metallothionein 1H like 1)
- MT1X (metallothionein 1X)
- MT2A (metallothionein 2A)
- MTHFD2 (methylenetetrahydrofolate dehydrogenase (NADP+ dependent) 2, methenyltetrahydrofolate cyclohydrolase)
- MYC (MYC proto-oncogene, bHLH transcription factor)
- NFE2L2 (NFE2 like bZIP transcription factor 2)
- NFIL3 (nuclear factor, interleukin 3 regulated)
- NQO1 (NAD(P)H quinone dehydrogenase 1)
- NR4A1 (nuclear receptor subfamily 4 group A member 1)
- NR4A2 (nuclear receptor subfamily 4 group A member 2)
- NR4A3 (nuclear receptor subfamily 4 group A member 3)
- NRIP1 (nuclear receptor interacting protein 1)
- PDGFA (platelet derived growth factor subunit A)
- PDGFRA (platelet derived growth factor receptor alpha)
- PDLIM5 (PDZ and LIM domain 5)
- PER1 (period circadian regulator 1)
- PHLDA1 (pleckstrin homology like domain family A member 1)
- PHLDA2 (pleckstrin homology like domain family A member 2)
- PLAT (plasminogen activator, tissue type)
- RND3 (Rho family GTPase 3)
- SCGB2A2 (secretoglobin family 2A member 2)
- SERPINE1 (serpin family E member 1)
- SERPINE2 (serpin family E member 2)
- SERTAD2 (SERTA domain containing 2)
- SFRP1 (secreted frizzled related protein 1)
- SIK1 (salt inducible kinase 1)
- SINHCAF (SIN3-HDAC complex associated factor)
- SLC16A3 (solute carrier family 16 member 3)
- SLC38A2 (solute carrier family 38 member 2)
- SMAD3 (SMAD family member 3)
- SMAGP (small cell adhesion glycoprotein)
- SOX4 (SRY-box transcription factor 4)
- STC2 (stanniocalcin 2)
- THBS1 (thrombospondin 1)
- TICAM1 (TIR domain containing adaptor molecule 1)
- TLK2 (tousled like kinase 2)
- TNFRSF12A (TNF receptor superfamily member 12A)
- TPM2 (tropomyosin 2)
- TPM4 (tropomyosin 4)
- TRIB1 (tribbles pseudokinase 1)
- TXNRD1 (thioredoxin reductase 1)
- UCK2 (uridine-cytidine kinase 2)
- VNN1 (vanin 1)
- VPS37B (VPS37B subunit of ESCRT-I)
- YARS1 (tyrosyl-tRNA synthetase 1)
- ZFP36 (ZFP36 zinc finger CCCH-type)

Decreased expression (41):
IGKV1-5 PEG10 MCAM SPON1 GJA1 LPCAT1 C6orf62 EDNRA HSPA8 LIMCH1 IGLJ3 IGHM MAFB CCNF PPIF ANOS1 F13A1 KIF20A PNMA2 NAP1L1 CAST NDRG3 HMGCS1 PCP4 SKP2
SLC39A8 LMO3 CIAPIN1 SORBS3 MAGEA3 KCTD12 CLU FAM111A ALOX5 RRM2 IDI1 TARDBP RNASET2 TRIM14 SCD CKB

Set: BRD-A81541225_-666_HEPG2_6.0_h_10.0_um
